Organism: Homo sapiens
Source: Harmonizome dataset Tahoe Therapeutics Tahoe 100M Perturbation Atlas
Set type: drug perturbation
Association: gene-drug perturbation associations by differential expression of gene following drug perturbation
Measurement: gene expression by RNA-seq

Increased expression (100):
NUP58, ZNF292, TOP2A, IGFBP3, CALM1, FNDC3B, ATP13A3, SET, ATXN1, CD44, PTPN12, DNER, PALM2AKAP2, MACF1, PABPC1, CUL5, MKI67, SRRM2, EEF2, SMAD5, NFAT5, FLNB, UACA, MT2A, MAP4K5,
NAV2, ATP11B, PDE4D, ABL1, ANKRD28, SF3B1, RPS2, SNX13, LRRFIP1, SEPTIN2, AKAP13, YBX3, AFF4, TPR, HUWE1, CKAP5, DTNA, SYNGAP1, UBR4, FBXL5, SLC2A3, CKAP2, RNASE3, PPFIA1, CCNB1,
ZFAND3, BNIP3L, EIF2S2, ARRDC3, HSP90AB1, NEDD4, DERA, PBX3, CENPF, SLC4A7, CLTC, CRKL, CSNK1A1, RAB6A, PYGL, ITGAV, PREPL, WNK1, P4HB, CCDC88A, PTPN14, TPX2, MYH9, ARHGAP21, RTN4,
OSMR, FOXJ3, SUZ12, SSR1, NFE2L1, GPATCH2L, CREBRF, ITPR2, RNF145, ITCH, RBM33, AP1G1, RPS12, BRD4, KIF18B, CAPRIN2, LUC7L3, TMED2, COX10, CKAP2L, DYM, RARS1, HP1BP3, ACTN1, MIS18BP1

Decreased expression (100):
- GAPDH (glyceraldehyde-3-phosphate dehydrogenase)
- TPT1 (tumor protein, translationally-controlled 1)
- HSP90B1 (heat shock protein 90 beta family member 1)
- PTMA (prothymosin alpha)
- GNAS (GNAS complex locus)
- AHNAK (AHNAK nucleoprotein)
- HSPA5 (heat shock protein family A (Hsp70) member 5)
- ANXA2 (annexin A2)
- TMSB10 (thymosin beta 10)
- IER3 (immediate early response 3)
- SQSTM1 (sequestosome 1)
- GOLGA4 (golgin A4)
- ZC3HAV1 (zinc finger CCCH-type containing, antiviral 1)
- RPS23 (ribosomal protein S23)
- PARD3 (par-3 family cell polarity regulator)
- UBC (ubiquitin C)
- SDC4 (syndecan 4)
- PNRC1 (proline rich nuclear receptor coactivator 1)
- CAVIN1 (caveolae associated protein 1)
- RBPJ (recombination signal binding protein for immunoglobulin kappa J region)
- RPS29 (ribosomal protein S29)
- CANX (calnexin)
- RBM39 (RNA binding motif protein 39)
- AP3B1 (adaptor related protein complex 3 subunit beta 1)
- VIM (vimentin)
- OASL (2'-5'-oligoadenylate synthetase like)
- CALM2 (calmodulin 2)
- RPLP1 (ribosomal protein lateral stalk subunit P1)
- TAF1D (TATA-box binding protein associated factor, RNA polymerase I subunit D)
- SETX (senataxin)
- CDK12 (cyclin dependent kinase 12)
- SERPINE1 (serpin family E member 1)
- RPS24 (ribosomal protein S24)
- RPS13 (ribosomal protein S13)
- S100A10 (S100 calcium binding protein A10)
- RPS8 (ribosomal protein S8)
- RPL32 (ribosomal protein L32)
- ZBTB38 (zinc finger and BTB domain containing 38)
- RAB1A (RAB1A, member RAS oncogene family)
- HMGA2 (high mobility group AT-hook 2)
- FUS (FUS DNA/RNA binding protein)
- UBB (ubiquitin B)
- SMYD3 (SET and MYND domain containing 3)
- PTK2 (protein tyrosine kinase 2)
- RPL11 (ribosomal protein L11)
- HNRNPK (heterogeneous nuclear ribonucleoprotein K)
- IFIH1 (interferon induced with helicase C domain 1)
- OXSR1 (oxidative stress responsive kinase 1)
- ZNF609 (zinc finger protein 609)
- PHLDB2 (pleckstrin homology like domain family B member 2)
- HSPH1 (heat shock protein family H (Hsp110) member 1)
- RIGI (RNA sensor RIG-I)
- RPS15 (ribosomal protein S15)
- SH3KBP1 (SH3 domain containing kinase binding protein 1)
- SIPA1L3 (signal induced proliferation associated 1 like 3)
- N4BP2L2 (NEDD4 binding protein 2 like 2)
- DEK (DEK proto-oncogene)
- IFITM3 (interferon induced transmembrane protein 3)
- GPHN (gephyrin)
- RPS21 (ribosomal protein S21)
- CDH4 (cadherin 4)
- RPL36 (ribosomal protein L36)
- NLK (nemo like kinase)
- H3-3B (H3.3 histone B)
- RPL4 (ribosomal protein L4)
- CLIP1 (CAP-Gly domain containing linker protein 1)
- S100A9 (S100 calcium binding protein A9)
- RPLP0 (ribosomal protein lateral stalk subunit P0)
- RPL12 (ribosomal protein L12)
- POLR2A (RNA polymerase II subunit A)
- ABL2 (ABL proto-oncogene 2, non-receptor tyrosine kinase)
- IFIT2 (interferon induced protein with tetratricopeptide repeats 2)
- FOXO3 (forkhead box O3)
- SOD2 (superoxide dismutase 2)
- RPS27A (ribosomal protein S27a)
- ISG15 (ISG15 ubiquitin like modifier)
- NUCKS1 (nuclear casein kinase and cyclin dependent kinase substrate 1)
- OGA (O-GlcNAcase)
- ARHGAP5 (Rho GTPase activating protein 5)
- MKLN1 (muskelin 1)
- DST (dystonin)
- HMGB1 (high mobility group box 1)
- LRPPRC (leucine rich pentatricopeptide repeat containing)
- RPL31 (ribosomal protein L31)
- ANKHD1 (ankyrin repeat and KH domain containing 1)
- YWHAE (tyrosine 3-monooxygenase/tryptophan 5-monooxygenase activation protein epsilon)
- NIPBL (NIPBL cohesin loading factor)
- SVIL (supervillin)
- LMNA (lamin A/C)
- PPP2CA (protein phosphatase 2 catalytic subunit alpha)
- PRKCA (protein kinase C alpha)
- SSH2 (slingshot protein phosphatase 2)
- IGF1R (insulin like growth factor 1 receptor)
- ARID4B (AT-rich interaction domain 4B)
- TAOK1 (TAO kinase 1)
- RPS20 (ribosomal protein S20)
- AP2B1 (adaptor related protein complex 2 subunit beta 1)
- RPL19 (ribosomal protein L19)
- ASH1L (ASH1 like histone lysine methyltransferase)
- GNB1 (G protein subunit beta 1)

Gene set: Flutamide_SW 1271
Flutamide perturbation in SW 1271 cell line (Tahoe Therapeutics)
